# Genome-Wide Pluripotent Retinoic Acid-Induced GSE65697 1

Organism: Mus musculus
Source: Enrichr library RNAseq Automatic GEO Signatures Mouse
Set type: genes differentially expressed between conditions of a GEO RNA-seq study

Up-regulated or higher (250):
L2hgdh, Mybl2, Cripto, F2rl1, Capg, Hck, Fzd5, Zfp42, Ooep, Trp73, Pcolce, Mapkapk3, Prrg4, Epha2, Txlng, Ldhb, Slco4a1, Cpt1a, Stmn2, Pdk4, Cldn4, Apela, Pmel, Neurod1, Gpa33,
Chchd10, Spry2, Spp1, Pipox, Fabp3, Ptk2b, Liph, Pde1b, Bcl3, Sgk1, Pla2g10, Hsd17b14, Ckmt1, Tmem40, Myh3, Sox2, Gna14, Nodal, Esrrb, Hspbap1, Ly6g6e, Pdzk1, Sfn, Arhgef18, Impa2,
Styxl2, Grhl3, Pou5f1, Phc1, Tcf15, Pycard, Gcnt2, Epcam, Rfx2, Nr5a2, Slc7a7, Mymx, Mcf2, Arid5b, Etv5, Ndrg1, Glud1, Gdf3, Rdm1, Esco2, Itgb7, Zbtb8a, Tfcp2l1, Smc1b, Anxa11,
Gbp2, Cars1, Dlc1, Lrrc34, Trim63, Fblim1, Vwa5a, Ogdhl, Pald1, Lrrc2, Tfap2c, Myb, Eras, Tfe3, Trh, Dmtn, Dtx1, Tdh, Ildr1, CAAA01093181.2, Ass1, Cth, Aldoc, Klf2, Sycp3,
Adam19, Aldh1b1, Tcl1, Gfpt2, Klf9, Foxj1, Fgd1, Dnmt3b, Dppa5a, Esrp1, Enc1, Tspan17, Socs3, Zic3, Enpp2, Fgf4, Utf1, Triml2, Smtnl2, Mkrn1, Lefty2, Enpp3, Tpd52, Ccdc92b, Kazn,
Icam1, Ccdc121, Tcea3, Bhlhe40, Gstm1, Pecam1, Mmrn2, Ap1m2, Cd9, Trp53i11, Stac2, Gbp2b, Terf1, Nabp1, Slc35f2, Mtss1, Jakmip1, Slc29a1, Zfp710, Nr0b1, Utp14a, Jup, Cobl, Vrtn, Klf5,
Akap19, Dnajc6, Ly6e, Gbp3, Lima1, Inpp5d, Plekhg5, Coxfa4l2, Deptor, Gldc, Grhl2, Trib3, Apoe, Aldh6a1, Klk1, Irak3, AU018091, Tdrd12, Ubr7, Zfp459, Apobec3, Elavl3, Cldn7, Syngr1, Septin1,
Slc27a2, Pou3f1, Il17rd, Hsf2bp, Spry4, Nfatc2ip, Gjb3, Tet1, Ifitm3, Got1, Irf1, Slc7a3, Castor1, Otx2, Morc1, Ppm1j, Tjp3, Klf4, Bst2, Pdzd4, Dnmt3l, Usp28, Arc, Zscan10, Hk2,
Zfp993, Acsbg3, Ndrg2, Pdk1, L1td1, Kcnj3, Pfkp, Pim3, Zfp36, Chmp4c, Jam2, Adgre5, Pycr1, Ulk1, Camk1d, Gna15, Ckb, Rlim, Tfrc, Sdc4, Aass, Alg13, Atp1b1, Aplp1, Rasgrp2,
Ifitm1, Slc28a1, Dgka, Pim2, Plk5, St14, Cbs, Dennd2c, Dppa3, Fgf17, Kdm4c, Klf15, Slc39a8, Epha1, Acacb, Lefty1, Abcg1, Rbpms2, Cdyl2, Acss1, Ppfibp2, Zswim1, Ctbp2, Triml1, Nanog

Down-regulated or lower (250):
Tgfb1i1, Col1a2, Zscan4e, Zscan4f, Dbx1, Arhgap29, P3h2, Net1, Id3, Hoxa1, Sox6, Gm7104, Cwc22rt5, Plagl1, Mxd4, Pramel49, Tmem132c, Gpc6, Sncaip, Fam171b, Bicc1, Erbb2, Wls, Hoxd1, Mest,
Reep1, Skida1, 9530068E07Rik, Eif1ad7, Bmi1, Scube3, Mplkipl1, Tspan6, Npr1, RP24-351P7.8, Slc25a10, Tcstv1a, Eif4a3l1, Ret, Dgkz, Zscan4c, Thsd4, Foxa1, Efnb1, Adamts1, Agpat3, Cpm, Cracd, Eml1, Igf2,
Fzd2, Adgra2, Lgals4, Alyreffm13, Nrip1, Usp17lb, Hoxb7, Samd14, Nsg2, Zhx1, Cntfr, Syde1, Cwc22rt6, Crabp2, Zfp521, Porcn, Zscan4a, Usp17la, Nedd9, Pramel24, Zeb2, Gm16478, Serpinf1, Fgfr2, Pmp22,
Irx3, Hoxa5, Cdc42ep1, Nuak1, Hoxb8, Tcstv2b, Peg10, Tcstv6a, Gck, Col18a1, Hoxb5, Zfp618, Dbn1, Nr2f2, Aldh1a7, Hoxb3, Efnb2, GM21293, Dlk1, Cdh2, Slf2, Emilin2, Hoxb2, Rhobtb1, Fam171a1,
Neto2, Robo2, Meis1, Sfrp5, Ypel1, Ier5l, Cyp1b1, Flrt3, Sp110-ps1, Letmd1, Fbxo32, Baiap2l1, Obox4-ps28, Pknox2, Zfp423, Mecom, Cbx4, H2-T13, Cwc22rt4, App, Col2a1, Shisa3, Rbp1, Rps6ka3, Tshz3,
Agtr1a, Rflnb, Cwc22rt1, Rgma, Arnt2, Usp17ld, Pde10a, Pax6, Rxra, Meis2, Phlda1, Alyreffm14, Gm21037, Npnt, Tmem92, Tshz1, Nrp1, Glis2, Zfp703, Maml3, Igdcc3, Eif1ad3, Gpc3, Eif1ad13, Maged1,
Cwc22rt7, Sdc2, Plcl2, Fignl2, Pramel16, Cyp26b1, Zfp362, Adcy2, Usp25, Plat, Hoxb4, Mmp15, Zc3hav1l, Msrb3, Gas1, Alyreffm16, Alyreffm15, Plagl2, Tox3, Efemp1, Usp17le, Foxp4, Hoxb9, Cbx2, Hoxa3,
Ccnd2, Alyreffm17, Hspa1a, Ptges, Tmem108, Chrm3, Scube1, Grb10, Usp17lc, Rec8, Hs6st2, AC140365.1, Pramel19, St3gal2, Fzd8, Hoxb6, Gm15280, Gm9343, Grip1, Crabp1, Ddc, Pramel36, Lrp3, B4galnt1, Usp29,
Pdk3, Gprc5c, Pcsk9, Mfhas1, Pbx1, Phactr2, Pramel31, Eif1ad6, Stra6, Ptgr3, Farp1, Wfikkn1, Col4a5, Id2, Dhrs3, Cyp26a1, Mfap2, Lhx1, Igfbp5, Mex3b, Prss23, Irx5, Cwc22rt2, Gm7957, Hdgfl3,
Hmga2, Ttyh3, Nr2f1, Gulp1, Ednrb, Sp110, Tmem132a, Parva, Wt1, Tcf12, Jun, Rbms1, Dach1, Stra8, Arhgef26, Sox1, Id1, Eif1ad8, Prkd1, Zscan4d, Zfp503, Lmx1a, Cuedc1, Hoxb1, Rarb

Study: GSE65697
